AD-11-RL84_1uM
Homo sapiens, Harmonizome dataset NIBR DRUG-seq U2OS MoA Box Gene Expression Profiles

Dose=1uM, 4-({2-[(4-bromophenyl)(methyl)amino]-1H-1,3-benzodiazol-5-yl}oxy)-N-methylpyridine-2-carboxamide, Raf kinase B Inhibitors;Raf kinase C Inhibitors targeting BRAF, RAF1 (Novartis, 10217017)

Link: https://pubchem.ncbi.nlm.nih.gov/compound/10217017
Set type: drug perturbation
Association: gene-drug perturbation associations by differential expression of gene following drug perturbation
Measurement: gene expression by RNA-seq

Increased expression (164):
EIF4EBP1, UPP1, MT2A, MTHFD2, ATF4, TRIB3, SLC1A5, HMGA1, DDIT4, PHGDH, SLC3A2, PYCR1, CCND2, CEBPB, CHAC1, EIF3C, PHB2, PCK2, KRT18, SHMT2, CLIC1, HAX1, CEBPG, RPL4, PFN1,
TGM2, MYCT1, TXNRD1, RPL12, RPL19, TMA7, SMAGP, RPL35, ANKRD11, FKBP9, PSPH, MFSD2B, NPM3, COTL1, RACK1, SERP1, SLC25A21, LARP6, EEF1D, ETV4, OLAH, EIF3I, EBNA1BP2, SYTL3, XBP1,
OSCAR, FAM107B, RPL22L1, AIG1, RABEPK, BUD31, NUPR1, ECI1, SLC25A37, IL1A, OCIAD2, ETV5, LONP1, RPS18, TSPO, DDIT3, GPT2, RBCK1, SUN3, SESN2, BOP1, HERPUD1, SSR3, TPST1, ITGB5,
EXOSC5, MT1E, RHOF, ASS1, MRPS18B, RSL24D1, AEN, TIMM44, OGFRL1, MYEOV, RPL29, AIMP2, POLR1E, RPL34, NOP56, BUD23, E2F4, LSM10, SLC39A14, RPLP1, SHC1, TRAP1, PDCD5, NME1, WDR46,
PFDN2, VEGFA, YBX3, FXYD5, EEF1B2, ESM1, RP9, RPL36, RSL1D1, TOMM5, G0S2, ZNF598, NDUFB9, NME1-NME2, RPS26, STOML2, SEL1L3, PES1, ROBO4, RPL31, TSC22D3, SNU13, TIMP1, TRIM27, FUT1,
RPL13A, MMP3, ARHGEF28, GDF15, PA2G4, KCNG1, IFRD2, PSAT1, GLRX, TSTD1, TPT1, RPLP2, IPO4, RPL26, AK2, PPIF, CST7, AMIGO2, CSTA, RPS6, RPL37, RPL27, EIF3G, PTX3, RRP9,
NDUFAF2, DMAC1, CAPN2, YWHAB, UCK2, CACNA2D4, PSMD8, KISS1, NOP16, ATIC, PRNP, BOLA3, PPP1R18, RPL30

Decreased expression (209):
KRT17, PDLIM1, CPA4, CRYAB, SMIM29, EDN2, ERG28, HSPB1, PDXK, TPM1, CLPTM1L, REXO2, MAGED1, GSN, MAB21L4, TMSB4X, CXCL14, QPRT, CAVIN1, DNAJB2, HAPLN1, GADD45B, TGFBI, GSTM4, FDFT1,
CLDN4, LOXL4, FXYD6-FXYD2, DHCR7, GLS2, SCD, ACKR3, FSTL1, ARHGEF40, APLP1, DHCR24, CALR, AP1M2, CKB, MFAP2, PINK1, ID3, METRNL, FADS2, P4HA2, S100A2, KLK6, TNNI3, GPC1, CD70,
TIMP3, CNPY4, PMEPA1, LMCD1, CLU, LAMTOR4, C1QTNF12, TCP11L1, COL1A1, KREMEN2, RBP1, SLC25A1, NREP, CCDC3, TMSB15B, SLC22A17, SH3BP5, ARL4C, PLK2, IDH2, CRABP2, SSC4D, MINDY4, IGFBP5, PFDN1,
HMGCS1, IGF1R, PFKFB4, PLEKHG3, RPS27L, RTL8C, RAB7B, MSMO1, KDELR3, CDK2AP2, ACTG1, ALOX5, APOBEC3B, DEPP1, DHRS2, CCDC80, C1orf198, SLC12A7, SH3D19, S100A10, CITED2, MARCKSL1, TUBB, MANF, PLPP4,
NPPB, BIRC5, MMP24, TPI1, S100A4, SCARA3, RRM2, GPRC5A, WNT11, MUC3B, UCP2, CNN3, TTYH3, CCL26, IER3, COL16A1, OLFML3, JUND, RAB15, MYL9, LAMA5, MXRA8, SEC14L2, JPT1, B4GALNT1,
CSDC2, LFNG, DEF8, KRT14, CTSL, TAGLN, CXXC5, POMZP3, AMPH, GP6, F2R, TNNT1, WNT6, DDX3X, AP2M1, KIF3C, MICA, MBOAT2, TNFSF9, DBN1, HCFC1R1, ROGDI, LRRN1, AHNAK, TMEM37,
OST4, NOTCH3, STMN1, KIFC2, LPCAT3, RARRES2, SDC2, KRT75, TMEM106C, RHBDL3, ADGRG1, ANXA2, CDKN2C, RNASEH2A, SYNGR3, PARD6G, SOX4, CASK, EHD2, EPHB3, HDAC5, PPM1D, LDHA, MAGED4B, MVK,
SPARC, CLIC3, TPST2, ABLIM1, ACTR1A, DCBLD1, RAP2B, SOCS1, NXN, TRO, RIPOR2, TMEM256, GLIPR2, ANO2, ANXA6, BMP4, ZNF503, KCNMB4, RASSF4, ANXA10, EGR1, LMBR1, AKR7A2, MIEN1, PTPN14,
SREBF2, RNF138, TK1, ANXA8L1, TSC22D1, SYNPO, BEX3, CALM2, S1PR3
